# BRD-A75817871_blebbistatin_A549_6.0_h_40.0_um

Organism: Homo sapiens
Source: Harmonizome dataset LINCS L1000 CMAP Signatures of Differentially Expressed Genes for Small Molecules
Set type: small molecule perturbation
Association: gene-small molecule associations by differential expression of gene following small molecule perturbation
Measurement: gene expression by L1000 assay

Increased expression (25):
IMPA2, HOXC10, GALNT6, MARCKSL1, CRIP1, ZMYND8, SLIT2, DDIT4, HSPA1A, EPHA3, RAP1GAP, MLPH, SOX4, TPD52L1, VCAN, 1060P11.3, CDKN1C, H2AC6, IFITM1, CLIC3, EPHX1, RBPMS, AGR2, RBM47, PTGS2

Decreased expression (33):
- CCL2 (C-C motif chemokine ligand 2)
- CCN1 (cellular communication network factor 1)
- CCN2 (cellular communication network factor 2)
- CD59 (CD59 molecule (CD59 blood group))
- CHI3L1 (chitinase 3 like 1)
- CPE (carboxypeptidase E)
- CXCL1 (C-X-C motif chemokine ligand 1)
- CXCL8 (C-X-C motif chemokine ligand 8)
- CYP51A1 (cytochrome P450 family 51 subfamily A member 1)
- EFEMP1 (EGF-like fibulin extracellular matrix protein 1)
- FOSL1 (FOS like 1, AP-1 transcription factor subunit)
- GABRP (gamma-aminobutyric acid type A receptor subunit pi)
- HMGCS1 (3-hydroxy-3-methylglutaryl-CoA synthase 1)
- IDI1 (isopentenyl-diphosphate delta isomerase 1)
- IL7R (interleukin 7 receptor)
- JUN (Jun proto-oncogene, AP-1 transcription factor subunit)
- KRT6B (keratin 6B)
- MAFF (MAF bZIP transcription factor F)
- MCL1 (MCL1 apoptosis regulator, BCL2 family member)
- MSMO1 (methylsterol monooxygenase 1)
- MYBL1 (MYB proto-oncogene like 1)
- OLFM4 (olfactomedin 4)
- PDGFC (platelet derived growth factor C)
- PDZK1IP1 (PDZK1 interacting protein 1)
- PEA15 (proliferation and apoptosis adaptor protein 15)
- PMP22 (peripheral myelin protein 22)
- PRKAG2 (protein kinase AMP-activated non-catalytic subunit gamma 2)
- REG3A (regenerating family member 3 alpha)
- SERPINE1 (serpin family E member 1)
- SPINK1 (serine peptidase inhibitor Kazal type 1)
- TFRC (transferrin receptor)
- TGFBI (transforming growth factor beta induced)
- TWIST1 (twist family bHLH transcription factor 1)
